Gene list: CPC020 PC3 6H-BRD-K06666320-10.0
Species: Homo sapiens
Database: Enrichr library LINCS L1000 Chem Pert
Set type: genes differentially expressed after treatment with a drug or compound
Resource: https://clue.io/

Up-regulated or higher (107):
ADCY9, ADH5, ADRA2B, AKAP13, ALDH1A3, ALDH3A2, ALG8, ALPK1, AMACR, ANGEL2, ANGPT2, APOA1, APOBEC3A, APOBEC3B, ARHGAP33, ARHGAP35, ARIH1, ATN1, ATP11A, ATP2B1, ATP5F1D, ATP6V0A2, ATP6V1D, ATXN2L, BABAM2,
BAHCC1, BCL2L10, BCLAF1, BEX4, BMP2, BTG1, CAPN10, CCND2, CD24, CD47, CD80, CDC45, CDK10, CDK5RAP3, CEP72, CEP76, CFLAR, CHCHD7, CHRNA2, CLCNKB, CLOCK, CLTA, COX7C, CPA2, CPD,
CTBP2, CYP1A2, CYP2E1, CYP51A1, DCAF11, DGUOK, DMWD, DOCK9, ECEL1, EDA, EN1, EPS8L2, ERAL1, F3, FAIM, FAM149B1, FGFR3, GNAO1, GPR85, HIC2, HNRNPA3, HSD17B12, HTR5A, IDH2, IL22RA1,
IL27RA, ITGB5, ITIH4, JUN, KCTD14, KLHL20, LCP2, LHFPL6, LMF2, MIR9-1HG, NALF2, NEU2, NPHS1, PDGFRA, PIN1P1, PLCE1, PRPSAP2, PTMA, PTN, PTPRC, RAD51C, RTN3, RUVBL1, SLC14A2, SMNDC1,
SRCAP, SYNE2, TGM2, TGM3, TNFRSF11B, WDR59, WIPI1

Down-regulated or lower (145):
- LYRM1 (LYR motif containing 1)
- GSTA1 (glutathione S-transferase alpha 1)
- CDH18 (cadherin 18)
- LSM14A (LSM14A mRNA processing body assembly factor)
- ANKRD27 (ankyrin repeat domain 27)
- CHMP6 (charged multivesicular body protein 6)
- EIF2B1 (eukaryotic translation initiation factor 2B subunit alpha)
- USP1 (ubiquitin specific peptidase 1)
- EGFR (epidermal growth factor receptor)
- DAXX (death domain associated protein)
- CEP112 (centrosomal protein 112)
- CCT8L2 (chaperonin containing TCP1 subunit 8 like 2)
- SKIC2 (SKI2 subunit of superkiller complex)
- FOXO4 (forkhead box O4)
- PGRMC1 (progesterone receptor membrane component 1)
- PSMD2 (proteasome 26S subunit ubiquitin receptor, non-ATPase 2)
- EML3 (EMAP like 3)
- GNAO1 (G protein subunit alpha o1)
- MTERF3 (mitochondrial transcription termination factor 3)
- IPO13 (importin 13)
- RXYLT1 (ribitol xylosyltransferase 1)
- CACNB1 (calcium voltage-gated channel auxiliary subunit beta 1)
- MAPKAPK2 (MAPK activated protein kinase 2)
- EDNRB (endothelin receptor type B)
- CDC14A (cell division cycle 14A)
- ATP2A3 (ATPase sarcoplasmic/endoplasmic reticulum Ca2+ transporting 3)
- ARMC8 (armadillo repeat containing 8)
- ASB1 (ankyrin repeat and SOCS box containing 1)
- COL5A1 (collagen type V alpha 1 chain)
- ARHGAP28 (Rho GTPase activating protein 28)
- PRB1 (proline rich protein BstNI subfamily 1)
- CCZ1 (CCZ1 vacuolar protein trafficking and biogenesis associated)
- AHNAK (AHNAK nucleoprotein)
- GNL3L (G protein nucleolar 3 like)
- CUX2 (cut like homeobox 2)
- CAMLG (calcium modulating ligand)
- IFNA2 (interferon alpha 2)
- AADAC (arylacetamide deacetylase)
- BABAM2 (BRISC and BRCA1 A complex member 2)
- BSPRY (B-box and SPRY domain containing)
- GMPR2 (guanosine monophosphate reductase 2)
- RALA (RAS like proto-oncogene A)
- DSG2 (desmoglein 2)
- METRN (meteorin, glial cell differentiation regulator)
- CBR3 (carbonyl reductase 3)
- FKBP4 (FKBP prolyl isomerase 4)
- HADHA (hydroxyacyl-CoA dehydrogenase trifunctional multienzyme complex subunit alpha)
- HTATSF1 (HIV-1 Tat specific factor 1)
- OXCT1 (3-oxoacid CoA-transferase 1)
- DMAC2L (distal membrane arm assembly component 2 like)
- HROB (homologous recombination factor with OB-fold)
- C6orf62 (chromosome 6 open reading frame 62)
- FLOT1 (flotillin 1)
- CDK7 (cyclin dependent kinase 7)
- FKSG49 (hepatocellular carcinoma-associated antigen HCA25b)
- PUM2 (pumilio RNA binding family member 2)
- ALOX12 (arachidonate 12-lipoxygenase, 12S type)
- CDKN1C (cyclin dependent kinase inhibitor 1C)
- MPP3 (MAGUK p55 scaffold protein 3)
- LHX1 (LIM homeobox 1)
- ECHDC1 (ethylmalonyl-CoA decarboxylase 1)
- DEGS1 (delta 4-desaturase, sphingolipid 1)
- ARHGAP44 (Rho GTPase activating protein 44)
- PLSCR2 (phospholipid scramblase 2)
- CLDN9 (claudin 9)
- HEMK1 (HemK methyltransferase 1, mitochondrial release factors N(5)-glutamine)
- COL8A1 (collagen type VIII alpha 1 chain)
- GPX7 (glutathione peroxidase 7)
- HESX1 (HESX homeobox 1)
- CCHCR1 (coiled-coil alpha-helical rod protein 1)
- CETP (cholesteryl ester transfer protein)
- B3GALT1 (beta-1,3-galactosyltransferase 1)
- BBS4 (Bardet-Biedl syndrome 4)
- EIF4G1 (eukaryotic translation initiation factor 4 gamma 1)
- MELK (maternal embryonic leucine zipper kinase)
- PSMC6 (proteasome 26S subunit, ATPase 6)
- CHIC2 (cysteine rich hydrophobic domain 2)
- PFKL (phosphofructokinase, liver type)
- ARHGAP25 (Rho GTPase activating protein 25)
- HIF1AN (hypoxia inducible factor 1 subunit alpha inhibitor)
- ATP8B4 (ATPase phospholipid transporting 8B4 (putative))
- DHRS2 (dehydrogenase/reductase 2)
- ISOC1 (isochorismatase domain containing 1)
- DIAPH1 (diaphanous related formin 1)
- FRAT2 (FRAT regulator of Wnt signaling pathway 2)
- CIC (capicua transcriptional repressor)
- PLXND1 (plexin D1)
- CAPNS1 (calpain small subunit 1)
- GPR161 (G protein-coupled receptor 161)
- DNAJC1 (DnaJ heat shock protein family (Hsp40) member C1)
- ARSB (arylsulfatase B)
- OARD1 (O-acyl-ADP-ribose deacylase 1)
- ARID3B (AT-rich interaction domain 3B)
- GNA12 (G protein subunit alpha 12)
- SEC61A2 (SEC61 translocon subunit alpha 2)
- AGRP (agouti related neuropeptide)
- ACAA1 (acetyl-CoA acyltransferase 1)
- HLTF (helicase like transcription factor)
- DNALI1 (dynein axonemal light intermediate chain 1)
- DDX3X (DEAD-box helicase 3 X-linked)
- BCAT2 (branched chain amino acid transaminase 2)
- IKBKE (inhibitor of nuclear factor kappa B kinase subunit epsilon)
- GFPT1 (glutamine--fructose-6-phosphate transaminase 1)
- JMJD6 (jumonji domain containing 6, arginine demethylase and lysine hydroxylase)
- TIMP2 (TIMP metallopeptidase inhibitor 2)
- CA12 (carbonic anhydrase 12)
- SNTB2 (syntrophin beta 2)
- UTP25 (UTP25 small subunit processome component)
- CADM4 (cell adhesion molecule 4)
- GNPDA1 (glucosamine-6-phosphate deaminase 1)
- PLAAT1 (phospholipase A and acyltransferase 1)
- BLOC1S1 (biogenesis of lysosomal organelles complex 1 subunit 1)
- PSME2 (proteasome activator subunit 2)
- AGGF1 (angiogenic factor with G-patch and FHA domains 1)
- ANKRD55 (ankyrin repeat domain 55)
- AICDA (activation induced cytidine deaminase)
- HSPH1 (heat shock protein family H (Hsp110) member 1)
- WASHC5 (WASH complex subunit 5)
- CHST3 (carbohydrate sulfotransferase 3)
- DKC1 (dyskerin pseudouridine synthase 1)
- BATF (basic leucine zipper ATF-like transcription factor)
- GPR25 (G protein-coupled receptor 25)
- COPS7A (COP9 signalosome subunit 7A)
- ARL1 (ARF like GTPase 1)
- SPAG7 (sperm associated antigen 7)
- ADCK2 (aarF domain containing kinase 2)
- CDC42 (cell division cycle 42)
- GUCA2B (guanylate cyclase activator 2B)
- CAMK1G (calcium/calmodulin dependent protein kinase IG)
- GOSR2 (golgi SNAP receptor complex member 2)
- IQGAP1 (IQ motif containing GTPase activating protein 1)
- RPN1 (ribophorin I)
- DNAJA3 (DnaJ heat shock protein family (Hsp40) member A3)
- ARHGEF40 (Rho guanine nucleotide exchange factor 40)
- NRAS (NRAS proto-oncogene, GTPase)
- ACTN2 (actinin alpha 2)
- NGRN (neugrin, neurite outgrowth associated)
- DMD (dystrophin)
- NAXD (NAD(P)HX dehydratase)
- EED (embryonic ectoderm development)
- CRB1 (crumbs cell polarity complex component 1)
- STAT5B (signal transducer and activator of transcription 5B)
- FOXA2 (forkhead box A2)
- DNAJC4 (DnaJ heat shock protein family (Hsp40) member C4)
- ANXA5 (annexin A5)
